Gene set: GSE202434,GSE202438 12 V 0 TALAZOPARIB HUMAN
Species: Homo sapiens
Database: Enrichr library RummaGEO DrugPerturbations 2025
Study: GSE202434, GSE202438
Set type: genes differentially expressed after treatment with a drug or compound
Resource: https://rummageo.com/

Up-regulated or higher (624):
ZFHX3, SIX2, CRYBG2, KLK9, DTX4, THBS1, ROBO1, PRIMA1, XRCC6, MCM3, AMZ1, VTCN1, CLN3, ABHD5, JUN, RGL2, TLE2, H2BC9, TMEM214, HNRNPA3, CES1, APH1A, LSM2, ACOT11, PRDM11,
LLGL1, FTH1, ETS2, SLC44A3, KDSR, ZNF274, TMEM41A, AIF1L, OVCH1, PPP3CA, IL36RN, H2AC4, RBM23, KLF10, RAB10, SLC44A2, MECOM, DYNLL1, HSPA5, COMMD7, ALG12, ARL4D, EXOC2, BASP1, DIAPH3,
ZFP57, PTHLH, ICMT, ATRAID, E2F8, NR1H2, H2BC4, GPR137B, ZNF584, RAB15, TIMP3, DNAJB11, TM2D2, DGCR6L, SMC4, HOXD10, SH3RF2, ELOVL4, ALOX5, RNF168, H1-2, M6PR, DGCR2, GDE1, TTC7A,
ARHGEF39, VANGL2, DLC1, PTGES, CASP6, PDIA3, RTL10, PRAME, HADHB, TCF7L1, FLRT2, SOX7, MED4, COXFA4, GMNN, IL17RE, SCAMP4, HLA-E, SMOX, MAN2B1, UBE2L3, CDPF1, ZNF318, SH3D19, RNF185,
UBE2D3, TFAP2A, ZNF132, SEPTIN3, MAGEA6, ARHGEF10, CANT1, SYTL1, MAGEA3, LSR, PLA2G2A, TSC22D2, LMNB2, CDKN3, PTTG1IP, HBE1, FDXR, USP5, CORO2A, FAM111A, TPP2, MCM6, NLGN4X, GABRA3, RPS6KA1,
C6orf47, PMM1, CDSN, WDHD1, SPART, GLRB, GPRC5B, SLC37A1, ZNF823, NAGLU, CGB8, PEX14, CHRAC1, DLK2, PDGFA, YIF1A, TRIM44, FBXO5, ZNF324, LNX1, SLC7A1, BABAM2, ILDR1, LYRM4, GPNMB,
INTS4, SPINT2, LLGL2, CDH18, CARHSP1, CHMP1A, POLD3, C19orf33, SLK, SCEL, BRCA2, CRISPLD1, XAGE1A, FRMD8, UNC5B, LYPD3, KCNK1, SDHD, LGMN, SPCS2, RFWD3, DAPK3, SERF2, SWAP70, FOSL2,
MYL12B, FBXO7, TFRC, NDUFC2, TMEM87A, SOX4, ASF1B, ANXA3, HELLS, MRPL13, LASP1, NRM, PTGFRN, HSP90B1, CUTA, RHOV, ITCH, ENDOV, VRK2, WIPI2, PCYT1A, ANAPC15, RBBP8NL, ZDHHC5, OSBPL11,
HS6ST2, CDC42BPG, FAM111B, TPRG1L, NCAPH, S100A11, TBC1D2, KIF4A, PSD4, C1orf210, ZNF675, ALCAM, TRAPPC1, MFN2, LTBP4, CARD6, MTAP, GPR108, ZFHX4, DYNLL2, DICER1, ANO1, SOX17, RUNDC3B, CISD2,
PLRG1, PPP1R14C, FERMT1, DSE, ITPKC, MMP28, ADGRD1, HADHA, TBC1D8, PAX6, TARS1, MPND, PTER, NHSL3, ZNF446, ERBB2, DHRS3, LIMK2, MYPN, MFAP3L, KIF5B, CCNA2, TCF25, PIGQ, NUP153,
MAB21L1, ANXA5, MAP2K4, STAP2, RNPEPL1, CLDN4, IGSF9, ADI1, MSH6, MACC1, TAF7, CYRIB, WDR76, PSMA1, ITGA6, TMEM14B, LPAR1, PLPBP, ISL1, ACTL6A, CDIN1, SEMA3F, ASCC3, PEPD, BCL11A,
ZNF219, TUBB, DENND11, HGSNAT, ATP1B3, LRRC3, RETSAT, OVOL2, VPS51, SLF2, ALX1, PDE4DIP, PCDH20, COL6A2, DLX5, NAGA, CTF1, FBLIM1, SACK1D, TRIM26, PTPN3, BIRC5, SH2D3A, HOXD4, DDR1,
GDI2, ATP6V0E1, SNX12, TOP6BL, C11orf68, KIAA0930, FBH1, ARHGEF19, CTNNB1, STT3A, SPINT1, SRP68, LY6K, DHX57, XBP1, GLYAT, METAP1, ATMIN, RAB40C, TBX20, LAMP1, KLF5, DERL1, SRRM3, P2RY2,
ANLN, TMEM107, APLP2, KNL1, MYO1E, LNX2, MXD3, KBTBD6, ABRACL, CCDC120, CKAP2L, ZBTB45, PDCL3, BLCAP, COBLL1, JAG2, PLPP2, TMPRSS11E, TES, SORD, ANXA7, ZNF83, HMGN2, ANAPC11, ARHGAP8,
KIF13A, ST13, SON, TRIM58, RAD51, CENPI, OTOP2, ETS1, UPK1B, PLK2, SPPL3, HOXC12, GGCX, TOMM6, TK1, RBM47, JARID2, CEL, MEGF6, NLRP2B, NCAPG, OGFOD3, HOOK1, RASEF, TCF19,
CD59, DAPP1, DKK1, RPS6KA2, AURKB, MYO1B, R3HDM4, AMIGO2, NDUFB5, STAT1, GINS2, IL17RA, PIK3IP1, DVL2, KRT7, MPV17, HIC2, PLEKHF1, BLVRB, NADK, MMP2, DHRS7, MAGEA12, SLC20A2, ZFP36L2,
PXDC1, CALR, PINK1, EMP1, FOXJ2, PRDM2, TLE5, AK1, CLDN5, WNT7B, COA3, IGFBP7, PACSIN3, MFAP2, HRNR, GAS6, KCTD11, TP73, TAF2, MCM4, GPAA1, KDM2A, SAGE1, SLC1A6, DDX47,
GJB2, NDC80, CHEK2, TAX1BP3, MLH1, BCAS1, MAGED4, MYH10, JTB, UPK3BL1, SLC39A7, C6orf132, CTAG1A, PLCXD2, RRAS, LAMTOR1, PCK2, ELF3, PAFAH1B1, GRK3, MAPK13, DMKN, TUBGCP3, DPPA2, ZYG11A,
KIFC1, GGNBP2, TMEM71, VPS4B, CHMP2A, RIPK1, CABLES1, FGFBP1, PAQR7, GREB1L, MRPS16, OCLN, PRKRA, ETV7, TIMP2, UBA6, PPP1R13L, NHERF1, PCYT2, CHMP4B, CKS1B, ATAD2, ZNF518B, DNMT3B, LCE3D,
SYNGR2, SPTY2D1, BUB3, PARK7, UCHL1, MSRB1, RNF26, FARS2, HECA, KIF11, NRBP1, BAIAP2, LONP1, NOTCH3, H2BC5, CCDC47, MRPL51, NCAPD2, RADX, GBA1, RAPGEF3, RAP2B, SPC24, NKX1-2, EIF2AK1,
GNPTG, NLRP7, MARVELD3, H2BC12, DSG2, RNASEH2A, ATP5F1C, PRKD2, ZNF165, RABAC1, RANBP9, SQOR, GDA, HSPA2, HMCES, ZNF280A, MANSC1, MFAP5, HS3ST6, MAP7, TALDO1, CYP2J2, DPRX, FGFR3, RXRB,
ILRUN, FAM50B, CPPED1, PLD2, KIAA0319, MTCH1, NPNT, FLII, ZFAND3, CDC16, CABLES2, WTAP, KIF20A, GPN1, PEX10, SLC37A2, CAPRIN1, NDUFB4, PLCD3, CHTF8, SEC24C, H3C7, CDKN2C, CNN2, ABLIM1,
PCDHA6, MRPL49, UNC13D, FOXO1, AKR1C2, FOXA1, HAT1, ETNK2, AKR1C3, SOWAHB, HPSE, FAM220A, BUB1B, MSH2, TEAD3, MCM5, TMEM54, BCL7A, ID1, THOC6, CDK2AP2, PTPRB, MAGT1, SLC38A10, SLC25A4,
TFCP2L1, FGD6, CTNNBIP1, MED30, RIPK4, RER1, C19orf12, ANKRD33B, SLC25A30, MBOAT1, PTGR1, PYGO2, DECR1, MN1, H2AC6, RNF121, PARP2, TRIM16, SERPINB12, FAM43A, SLC4A1AP, HACL2, CAVIN3, DERA, MEAK7,
PABPC4L, EED, PPP2R3A, PRIM2, TTC9, SNX17, CBLN1, TMEM127, OST4, INPP5A, SEPHS1, CTSH, SECTM1, GSTP1, AP1S3, LUZP1, CMTR1, PRKCZ, SALL4, POLA2, ANO10, ARSA, BTG3, EFNB2

Down-regulated or lower (631):
HPCAL1, DEPP1, POLR3D, IGSF9B, VWA5A, SF3A3, PCK1, FGF13, GGT5, SEMA3A, PXMP2, CDCP1, REXO2, VEGFA, OSMR, ZNF43, LIPK, GNE, CD58, CTSC, STMN3, USP20, ITPR1, ADGRB1, CTSL,
FBXO41, SYBU, MMD, BMERB1, DENND5B, OGFR, SINHCAF, GSAP, PCMTD2, ZNF415, FOXL1, GPC6, BDKRB2, SEL1L3, UGGT1, IAH1, PREX1, PARP3, GFPT2, MMP17, SLC12A8, RASGRF2, UQCC6, DENND5A, RAB31,
ERCC2, ACAA2, ITIH3, GAS7, ADGRL2, COL9A3, PRNP, ACSL4, CUL1, CSGALNACT1, MPV17L, RAB27A, HLA-DRB5, STRA6, SECISBP2L, C3orf80, TOP1, GRAMD1A, KHDC4, PFKFB4, LRRC56, PLIN4, PDHB, HILPDA, ADAM8,
SORCS2, ZCCHC24, MOK, FGB, PRPF38A, PROCR, FZD1, KIZ, ZNF300, ADGRE2, BST2, PTPDC1, ITGA5, ADPGK, MTG2, PDPK1, GPSM1, TM4SF1, CCDC68, PRPF38B, ACP5, AZIN2, TK2, TSPAN3, FMNL2,
MIDEAS, SLC38A3, ADORA1, CCDC88A, FERMT2, PUS7, COL21A1, BTN2A1, GGT7, CEP170, MRGBP, CSF1, MAU2, CPE, IGF2, HLA-DPA1, SHC1, NAAA, LGALS12, FNBP1, S100A4, TMEM216, KMT5A, ASPH, NHS,
RASSF9, NPM1, ANP32A, HOOK2, IGFBP2, AMPD2, SPRY2, TFR2, KAT6B, MAP3K5, GNL3, NEU4, ABCD4, ABCB6, SUSD1, ABCA1, VCL, LIPG, ADAMTSL4, PSD3, SH3BP2, CYP19A1, SEMA4C, P4HA1, TSC22D1,
DNAJB6, ZFYVE27, MAP1B, CHRM3, RASSF3, TGIF2, COA7, SIX5, NACC2, PHYHD1, HNRNPA1, NPC1, ABI2, LARGE1, TRIB2, PODXL, PARP6, SLC6A6, DNM1, ARIH2, CDKN2B, GNG11, LRIF1, WDR35, TMEM100,
LTBP3, SF3B6, ZNF175, GSPT2, PRICKLE2, SLC16A6, PGPEP1, SLC9A7, RWDD2B, PCGF3, CSRP1, CYP2R1, DUSP5, HAUS6, LYZ, SNAI1, EDEM3, SLC19A2, ACVR2B, IP6K2, SRPX, PRKX, TXLNG, RESF1, SMAP2,
EML4, AMMECR1L, PDK4, RBMXL1, TOX3, ARRB1, PACC1, DCP2, LOX, NOX5, RALGAPA2, NES, SERPINF1, PDE4D, ZP4, NOTCH2NLR, BEND5, FKBP10, ZBTB18, GPCPD1, XRN2, ASPHD1, COL6A3, ITGA11, PCED1B,
PPAN-P2RY11, SLC16A3, ICAM5, SMYD3, TNFRSF10B, WDR12, UQCRH, NFAT5, RCOR2, CTHRC1, DOK7, DMPK, TRAF5, PLA2G4A, CA9, IGDCC4, TSHZ3, FN1, TBC1D3D, MFF, MADD, AXL, CYTH4, SPRY1, WDR73,
MYRF, S1PR3, CSPG4, DNMBP, SH3KBP1, PPARGC1A, PUS7L, MAGEB17, CTSZ, ZBTB47, SLC38A5, NUP210, STEAP2, MXI1, ZEB2, RASA3, TNS2, CPNE8, PTPRJ, TMSB15C, SLC25A37, ANXA10, MCL1, ITGA2, UACA,
SLC23A1, PCOLCE2, BICD1, PIP4K2A, CLEC1B, EPHA3, F2RL1, SERPINA3, SEMA3B, LAPTM5, NRSN2, FAM216A, PHLDA1, TPCN1, PTP4A3, CREB3L3, SRSF5, SPOCD1, MYSM1, PSAPL1, TARS3, THBD, PPFIA4, PLEKHA4, RORA,
UBA2, CA12, KDM5C, FCGRT, PON2, AASS, HSD17B4, RHEB, AFAP1, CNIH3, TDRD15, NEK6, CNPY2, FASTKD5, SERP2, STAT6, TFPI, ACOX2, ING5, MEX3A, TSPYL2, MOCS2, ARV1, CACNA2D3, PLXNB3,
NREP, LAIR2, TXNDC15, SMOX, SERPINE2, WHRN, ESYT2, F2R, CSNK2A2, STC1, CELF1, GSTM1, PDGFRA, NOL4L, NNMT, GRAMD1B, AMER1, LHFPL2, SLTM, SNRPB2, CD99L2, PTPRA, CAPRIN2, KIF16B, NAP1L4,
CHSY1, DPYSL3, RORB, GBP2, BAZ1A, S100PBP, TMED8, NRAS, LPIN1, ANTXR2, FKBP11, ETFRF1, SH2B3, ITPRIP, IL6, TXLNA, ARHGEF2, HOXA3, PLTP, MUC13, BHLHE40, ANXA6, FAM167A, ANK2, PLEKHA8,
TRPS1, FOXRED1, GJA1, TLR4, CNNM1, LPIN2, STAMBPL1, CEMIP, LARP6, EIF4B, PGK1, DNAJC22, SALL2, LRP8, MAP3K20, CDCA2, RIC8A, NEK9, DMXL2, PTGS2, SLC2A13, WLS, TMEM120B, SLC20A1, CARD19,
GPR15, NDUFS5, USP24, OSBPL5, TRABD2B, TPM2, EIF3M, RGS1, DPYD, RINL, STEAP1, CNTNAP1, RAPH1, POC1B, NDP, DOCK11, ITGB3, TAC4, CCDC88C, CACNA2D1, TSHZ2, PLOD2, SLC7A2, SERPINB1, INPPL1,
LTBP1, RASL10B, RPH3AL, SLC5A3, AVL9, PFKM, ATP11C, SEC61G, RGS16, NOM1, GNG4, SPRED2, EPHB6, CZIB, LOXL2, CXorf38, IDS, HTRA3, TRIT1, SUSD5, SLC16A4, TNNC1, ZBTB46, SULF2, CFLAR,
MINDY4, ASS1, CAPN2, WDR3, KRR1, CASD1, OMD, HTRA1, DYRK3, VAMP5, RFX5, DUSP2, TMX3, ZNF395, AK2, PET117, WDCP, JAG1, ZNG1A, DCP1A, ZMYND8, RP9, ETV5, KCNN4, PCDH7,
ENTPD4, RPL9, ARPIN-AP3S2, TMEM200A, NACA, RGS17, REPIN1, SCML1, INPP5F, KDM3A, EMP3, CMTM3, SIN3B, PECAM1, TMEM91, LARS1, PAQR5, DYNC2I1, PRELID3B, ANGPTL4, TCFL5, ATAD2B, ARHGEF6, PRR3, TDP1,
IFI16, SGK1, RBM6, RGS2, HDX, THOC2, ATP5MF, STYXL2, SNRPN, SOX12, RAB27B, COPS2, ARHGAP18, GLDN, ZNF22, CIITA, BHLHE41, ADAMTS15, ZNF566, SOCS3, PHC2, ZNF146, COX5A, MACF1, RPL4,
NASP, ELP2, GRHPR, P4HTM, ABCA3, AGXT, LXN, MRC2, RNF24, PRSS21, UCKL1, ARHGAP36, CWC27, CDK7, PSPH, OGN, TBL1X, SERPINA5, RASSF8, ITPA, MFSD2A, STX1A, MIA3, SERPINH1, SLC4A2,
DDX5, IMPDH2, TNFAIP6, ZNF792, LAMB1, PTPRH, BMP7, HS6ST3, PTCD3, ASIC2, LRRTM1, RNASE7, HLA-DRA, ALS2, SSB, STX16, LAMA4, NPAS2, CST4, MTR, DDIT4, SLC43A3, MTX3, ERMP1, PLPP4,
TAF9, RXYLT1, LCN1, MSI2, SATB2, QPRT, RNF144A, PTPRE, PNCK, CHI3L2, RBM3, IRGQ, WASF3, LIMCH1, IL6ST, FAR2, NAV1, SOCS6, TP53BP2, DIXDC1, NME3, MCOLN2, SLC4A7, RPS23, SERPINB9,
IRAK3, TBCB, ULK3, DOCK7, PLAUR, APOC1, TFF3, ST3GAL5, SHLD1, FLVCR1, TGFBR2, CD177, INTS13, FSD1L, VIPR1, F5, THRA, GXYLT2, RPUSD4, ERRFI1, CACNA2D4, LARP1, ZNF343, SUGP2, SLC41A1,
RNF112, TRABD2A, PLXND1, GRB10, MUC12, SERPINE1
